Organism: Homo sapiens
Source: Harmonizome dataset Tahoe Therapeutics Tahoe 100M Perturbation Atlas
Set type: drug perturbation
Association: gene-drug perturbation associations by differential expression of gene following drug perturbation
Measurement: gene expression by RNA-seq

Increased expression (100):
- FTH1 (ferritin heavy chain 1)
- FN1 (fibronectin 1)
- HSP90AB1 (heat shock protein 90 alpha family class B member 1)
- NPM1 (nucleophosmin 1)
- PLEC (plectin)
- EEF2 (eukaryotic translation elongation factor 2)
- HSP90B1 (heat shock protein 90 beta family member 1)
- MYH9 (myosin heavy chain 9)
- CANX (calnexin)
- IGFBP3 (insulin like growth factor binding protein 3)
- EEF1A1 (eukaryotic translation elongation factor 1 alpha 1)
- HLA-E (major histocompatibility complex, class I, E)
- BZW1 (basic leucine zipper and W2 domains 1)
- YWHAZ (tyrosine 3-monooxygenase/tryptophan 5-monooxygenase activation protein zeta)
- PDIA4 (protein disulfide isomerase family A member 4)
- PLAU (plasminogen activator, urokinase)
- SOD2 (superoxide dismutase 2)
- TMSB4X (thymosin beta 4 X-linked)
- HNRNPU (heterogeneous nuclear ribonucleoprotein U)
- F11R (F11 receptor)
- KRT18 (keratin 18)
- RPL4 (ribosomal protein L4)
- SFTPA2 (surfactant protein A2)
- HLA-A (major histocompatibility complex, class I, A)
- RPS12 (ribosomal protein S12)
- VEGFA (vascular endothelial growth factor A)
- SPTBN1 (spectrin beta, non-erythrocytic 1)
- PPP1R15A (protein phosphatase 1 regulatory subunit 15A)
- TPM3 (tropomyosin 3)
- AHNAK (AHNAK nucleoprotein)
- ERRFI1 (ERBB receptor feedback inhibitor 1)
- LAMC2 (laminin subunit gamma 2)
- CALR (calreticulin)
- RPS6 (ribosomal protein S6)
- PABPC1 (poly(A) binding protein cytoplasmic 1)
- TAF15 (TATA-box binding protein associated factor 15)
- BHLHE40 (basic helix-loop-helix family member e40)
- FAM13A (family with sequence similarity 13 member A)
- CTSS (cathepsin S)
- RPL3 (ribosomal protein L3)
- CSDE1 (cold shock domain containing E1)
- RPS2 (ribosomal protein S2)
- YBX1 (Y-box binding protein 1)
- AHNAK2 (AHNAK nucleoprotein 2)
- CD109 (CD109 molecule)
- ARID4B (AT-rich interaction domain 4B)
- DNAJC5 (DnaJ heat shock protein family (Hsp40) member C5)
- RPS17 (ribosomal protein S17)
- CXCL2 (C-X-C motif chemokine ligand 2)
- MDM2 (MDM2 proto-oncogene)
- SQSTM1 (sequestosome 1)
- KDM3A (lysine demethylase 3A)
- ELL2 (elongation factor for RNA polymerase II 2)
- EIF4B (eukaryotic translation initiation factor 4B)
- G0S2 (G0/G1 switch 2)
- H1-0 (H1.0 linker histone)
- CERT1 (ceramide transporter 1)
- CXCL8 (C-X-C motif chemokine ligand 8)
- IFIT3 (interferon induced protein with tetratricopeptide repeats 3)
- EIF4G1 (eukaryotic translation initiation factor 4 gamma 1)
- MCL1 (MCL1 apoptosis regulator, BCL2 family member)
- CFLAR (CASP8 and FADD like apoptosis regulator)
- EIF3A (eukaryotic translation initiation factor 3 subunit A)
- MSI2 (musashi RNA binding protein 2)
- DSPP (dentin sialophosphoprotein)
- EEF1G (eukaryotic translation elongation factor 1 gamma)
- RPL14 (ribosomal protein L14)
- NFKBIA (NFKB inhibitor alpha)
- RPS27A (ribosomal protein S27a)
- DSG2 (desmoglein 2)
- RPS18 (ribosomal protein S18)
- UBR5 (ubiquitin protein ligase E3 component n-recognin 5)
- CRABP2 (cellular retinoic acid binding protein 2)
- UPP1 (uridine phosphorylase 1)
- EIF4A2 (eukaryotic translation initiation factor 4A2)
- ANXA1 (annexin A1)
- CCND1 (cyclin D1)
- IFIT2 (interferon induced protein with tetratricopeptide repeats 2)
- PFKFB3 (6-phosphofructo-2-kinase/fructose-2,6-biphosphatase 3)
- COL6A1 (collagen type VI alpha 1 chain)
- IRF6 (interferon regulatory factor 6)
- PPP1R13B (protein phosphatase 1 regulatory subunit 13B)
- DHFR (dihydrofolate reductase)
- YEATS2 (YEATS domain containing 2)
- TSC22D2 (TSC22 domain family member 2)
- DYRK1A (dual specificity tyrosine phosphorylation regulated kinase 1A)
- BIRC3 (baculoviral IAP repeat containing 3)
- HNRNPK (heterogeneous nuclear ribonucleoprotein K)
- MX1 (MX dynamin like GTPase 1)
- PELI1 (pellino E3 ubiquitin protein ligase 1)
- SET (SET nuclear proto-oncogene)
- APP (amyloid beta precursor protein)
- UBA6 (ubiquitin like modifier activating enzyme 6)
- ZFR (zinc finger RNA binding protein)
- DYNC1H1 (dynein cytoplasmic 1 heavy chain 1)
- OGFRL1 (opioid growth factor receptor like 1)
- SENP6 (SUMO specific peptidase 6)
- TKT (transketolase)
- PAPOLA (poly(A) polymerase alpha)
- RPL12 (ribosomal protein L12)

Decreased expression (100):
TMSB10 FTL GAPDH NDRG1 MT2A ACTG1 PTMA HMGA1 ALCAM LPP SMURF1 RPL35A ASPH ZFP36L1 NUCKS1 TOP2A POTEF EXT1 CTNNB1 HSP90AA1 LY6E LMNA CALM1 MYO6 FAM3C
IFITM1 RBM25 ERO1A DCBLD2 ERBIN AREG SDC4 RPS19 GPRC5A S100A10 NPEPPS TUBB4B SOX4 ITGA2 S100A6 TRIO RPLP2 LIMCH1 NR3C1 BASP1 IFI27 RRBP1 RALGPS2 ISG15 TPT1
CLDN4 S100A4 TJP1 NPC2 TM4SF1 FNDC3B LMO7 RPS21 SH3RF1 PTPN12 LDHA IFI6 SMC4 TACSTD2 CD2AP RAB7A IFITM3 ZSWIM6 RTN4 GRAMD2B TPI1 EFNA5 FAM162A SH3BGRL3 RPL36
ACTN4 RPL9 RPL23 HMGB1 SCD ARHGAP20 RPL32 CENPE VCL PTBP3 LOC102724023 UBE2E2 GPX4 ZFAND6 WASF2 PFN1 SEC61G S100A11 GNAI2 ARHGAP29 MYL12B STRN3 MT1X OSMR MAP4

Gene set: Amsacrine_NCI-H2347
Amsacrine perturbation in NCI-H2347 cell line (Tahoe Therapeutics)
